# CPD001 MCF7 6H-etoposide-10.0

Organism: Homo sapiens
Source: Enrichr library LINCS L1000 Chem Pert
Set type: genes differentially expressed after treatment with a drug or compound
Resource: https://clue.io/

Up-regulated or higher (12):
APOE, ATXN1, CYP1A2, DLG5, GNL3L, IFT122, INF2, ING1, PRX, TM9SF2, ZWILCH, ZWINT

Down-regulated or lower (20):
ARL4C, ARHGEF40, BAD, PSME2, DAXX, OXCT1, CTRB2, ADAM17, TFDP1, RFX5, LSR, ABCC8, GABRA6, OXA1L, CNTLN, AASDHPPT, C2CD2, BZW1, HADHB, ARHGDIB
